Gene set: troglitazone DB00197 rat GSE21329 sample 2832
Species: Rattus norvegicus
Database: Enrichr library Drug Perturbations from GEO
Study: GSE21329
Set type: genes differentially expressed after treatment with a drug or compound
Resource: http://www.ncbi.nlm.nih.gov/geo/

Up-regulated or higher (245):
Ndufs1 Cat Aldh9a1 Cd36 mt-Co2 Gpx4 Acox1 Nid2 Gm2a Ldhb Cox7b Etfa Rragc Cycs Acaa2 Ndufb7 Ndufb5 Mdh2 Cmbl Gys2 Slc1a5 FAM213A Pc Echdc1 Fh
Ndufb3 Adig Pgam1 Apmap Vegfb Rdh11 Hadha Abhd12 Atp5f1a Ndufs3 Mif Hadh Nfatc4 Aldoa Qdpr Gpi Nudt7 Aco2 Ogdh Uqcrc2 Pxmp2 Gapdh Txn1 Slc27a1 Yjefn3
LOC100360507 Ndufa1 Pdhb Cdo1 Mpc1 Ybx1 Cox7c Hspd1 Cfd LOC100363662 Fkbp5 Sdha Tkt Timm23 Acadsb Slc25a10 Uqcr11 Ndufb6 Ndufs2 Acadl Irf7 Ndufa3 Cyp4b1 Ca5b Rbp4
S100a11 Uqcrfs1 Lpl Atp5f1d Idh3a Glo1 Acly Dgat1 Cox8a Atp5f1b Etfdh Hadhb Fah Sdhc Cisd1 Elovl6 Cox5b Alb Tsc22d3 Sun2 Mgll Idh1 Bkgd Phlda3 Mtarc2
Atp5pd Cox4i1 Fth1 Plin4 Samm50 Ndufs5 Bcap31 Eci2 Lipe Bnip3 Cyp2b2 Cox6a1 Atp5mf Cpt1b Col5a3 Tlcd3b Mdh1 Ephx2 Uqcrb Pdk1 Abcd2 Agt Slc25a3 Ugp2 HBA1
Uqcrc1 Usp12 Pdhx Uqcr10 Atp1a2 Gpihbp1 Arxes1 Lpcat3 Gpt Glrx5 Atp5f1c Hmgcs1 Mgst1 Suclg1 Ccdc3 Fasn Acsl1 Acat1 Aacs Ly6e Podn Atp5mk Ndufb1 Cpt2 Idh3g
Uqcrq Grcc10 Sdhd Ldha Atp5po Decr1 Acadvl Aco1 Hsd17b4 Pnpla2 Kdr Cidea Mgst2 Ppia Dld mt-Nd1 Ndufv1 C1h19orf12 Kgd4 Tspo Chchd10 mt-Nd2 Ca3 Acaca Rtn4
Thrsp Fads3 Atp5pb Pde3b Ndufc1 Ndufv2 Ndufab1 Prdx1 Rbp7 Fabp3 Ndufb9 Phgdh Ctsd Tmem140 Agpat2 Lgals1 Tmem14c Cox6b1 Chchd2 Pkm Csad Ndufa12 mt-Co1 Mtarc1 Sh2b2
Dbi Psat1 Hspe1 Glul Ndufa11 Scd Aqp7 Idh3b Sod1 Insig1 Fabp4 Atp5mc3 Atp5f1e Hsd17b12 Cox6c Ndufa9 Cs Auh Cyc1 Mocs2 Star mt-Cytb Ifi27 Timm8b Uqcrh
Pdha1 Cox5a Dnajc15 Cox7a2 G6pd Sdhb Ghitm Retsat B2m Ech1 Pdk4 Coxfa4 Bckdhb Postn Me1 Ppp2r5a Slc25a5 Etfb Slc25a1 Stom

Down-regulated or lower (355):
Rpl7a, Rplp1, Ids, Rpl29, Sec61g, Gabarap, Serpinh1, Arpc2, Atp5mc2, Nnat, Fus, RT1-Db1, Ahnak, Rps7, Igf1, Tmem176b, Arf1, Dad1, Ywhaq, Rac1, Crip1, Spint2, Lyz2, Rpl18, Cldn5,
Ano6, Aoc3, Mxra8, LOC100361467, Gpnmb, Pfn1, Ywhah, Lipa, Rpl6, Pea15, Atp1b3, Selenow, Sptan1, Rbm3, Hmgn2, Cd74, Ptgds, Rpl15, Psap, Hmgn1, Rpl27a, Sult1a1, Grina, Crispld2, Plxnb2,
Enpp2, Fuca1, Serping1, Rps8, Dstn, Oxtr, S100a4, Tuba1c, LOC100912446, Igfbp7, Rps13, Hsp90b1, Cotl1, Rpl8, Cst3, Rab5c, Cd68, Tubb5, Atp1a1, Cryab, Rhoa, Ltbp4, S100b, Tpm4, Rps12,
Mdfic, Atp6v0c, Rps26, Eef1a1l2, Sparcl1, Sdcbp, Cav1, Capzb, Serinc3, Rps5, St3gal5, Pf4, Palld, Tubb2a, Tnxb, Akr1a1, Rplp0, Sh3bgrl3, Slc48a1, Stmp1, Actr2, Ctsz, Ifitm3, Tagln2, Rasd1,
Htra1, Dhcr7, Rpl10a, Rps29, Rpl12, Tns1, Plp2, Rps6, Aldh1a1, Rpl34, Cct4, Gatm, Capg, Dap, Cd47, LOC100362049, Degs1, Dynll1, Pcbp2, RT1-DMb, Csf1r, Atf5, Clu, Ctsl, Csrp1,
Apoe, Btg1, Pi16, Prnp, Rpl9, Ctsb, Ppp2cb, Oaz1, Mgp, Lum, H2az1, Gnai2, Cfl1, C1qtnf1, Lama2, Ramp1, Rpl19, Fn1, Rpl32, Pmepa1, Ccdc80, Cavin3, Rps16, Rpl28, Myadm,
Ndrg2, Cd99, Itm2b, Ndfip1, Tpt1, Ifi30, Rps2, S100a10, Rps4x, Hspa5, Myh9, Cyp1b1, Lcp1, Sncg, Plaat3, Saraf, Niban2, C1s, Dab2, Fgfr1, Fhl1, Btf3, Anxa4, Axl, Rpl10,
Ddx6, Lgals3, Scpep1, Rpsa, Clec3b, Rpl35, Gsn, Dnase1l3, Cltc, Eif1, Igfbp5, Rps2-ps42, Arpc4, Mrfap1, Pdia6, Rps9, Rpl22, Smpd1, Ctsa, Dcn, Anxa5, Rps3, Jup, Aprt, Lcn2,
Fermt2, Rps15a, S100a16, Anxa6, Aqp1, Gda, Lep, Ssr3, Rpn1, Rps27, Rpl13a, Laptm4b, Spp1, Rps18, Emp1, Ptma, C9orf72, Grifin, Zfp36l1, Pxdn, Laptm5, Rpl5, Col6a2, Eef1g, C1qa,
Art3, Ppib, Ccl6, Serpina3n, Arpc1b, Pabpc1, Copz1, Ifitm2, Mmp14, Col14a1, Sulf2, Fcer1g, Prps2, Ptms, Mylk, Fkbp2, Rps23, Prr13, Rps19, Rps21, Tmem176a, Ndrg1, Pdia3, Papss2, Tf,
Xdh, Alcam, Rps28, Id3, Itm2c, Igf2r, Pmp22, Cygb, Fcgr2al1, Atp1b1, Ddx17, Ctsh, Cnbp, Nedd4, Ssr4, Arf4, Anxa11, Gpx3, Anxa1, Msn, Cxcl12, Ctnna1, Anxa2, H3f3b, Xbp1,
Rpl17, Gpx1, Grn, Fbn1, Crip2, Pnp, Dpt, Ap2m1, Gadd45a, Fau, Nek7, Tppp3, Rnase4, Cd151, Egr1, Rps27a, Rack1, Srsf5, Dynlrb1, RT1-Da, Rhob, Ifitm1, Rpl3, Nrp1, Actb,
Rps14, Cd9, Lrp1, Sparc, Rpl23, Wdr1, App, Marcks, Arhgdib, Tril, Arhgdia, Cd63, Rps17, Nptn, Tgm2, Aldh2, Copa, Ywhaz, Rpl31, Rps11, Rps15, Rpl26, Lgmn, Laptm4a, Rpl11,
Arpc5, Nap1l1, Timp1, Rpl24, Flna, Cd53, Rpl37, Pebp1, Rpl18a, Zyx, G0s2, Igfbp4, Tubb4b, Eef1b2, Hnrnpk, Pla2g2a, LOC100363838, Calm2, Rpl36a, Clta, Ecm1, Calm1, Pcbp1, Calr, Emp3,
LOC100360491, Dpysl2, Medag, Rpl4, LOC363715
